# Increased resistance to virus in Huh-7.5.1, Virus: SARS-CoV-2 (Severe acute respiratory syndrome coronavirus 2) 0.01 MOI

Organism: Homo sapiens
Source: BioGRID ORCS
Library: GECKO v2 (CRISPRn, knockout, Cas9)
Format: Pool, positive selection
Genes scored: 20915
Analysis: MaGeCK
Hit criterion: Score.1 (MaGeCK Score) < 0.005
Study: Wang R (2020), PMID 33333024

KO of hit genes results in increased resistance to SARS-CoV-2|Huh7.5.1 cells harboring a bicistronic ACE2-IRES-TMPRSS2 construct were used as these cells sustained efficient infection that led to widespread cell death, while still allowing the survival of a small number of cells

Hits (431):
TMEM106B, SCAP, VAC14, ACE2, ARF5, EXOC2, CYS1, MBTPS2, EXT1, PCDH19, EXOC8, MYOCD, EXTL3, TAS2R41, TM6SF1, CHD6, EGR1, CUL4A, PLIN2, RHBDD3, B4GALT7, THAP7, PECAM1, PRAME, KCNK18,
B3GALT6, FIRRM, PIGM, CENPW, GABBR1, TECRL, CYBC1, PPP4R3B, RREB1, PRR15, NECTIN3, MED23, GDI2, ABHD12, DYNC1LI2, MIR2054, COTL1, ZNF777, MIR3173, VPS13A, UGDH, MIR542, EXOC6, ACBD5, KISS1,
MIR4483, LDLR, ING4, MMP11, SELENOF, ZFR2, RPL18A, NDST1, HIRA, FER, EXT2, FAM187B, ZNF300, NMNAT2, MIR3127, RNASE3, TLR4, KDM5C, PALS1, CRNN, DHODH, CNOT6L, MLF2, SLCO1C1, ZNF227,
STX1A, FAP, SEZ6, RAC1, PIBF1, ZNF395, SRSF4, PAAF1, MIR4449, KIAA1328, LCE1C, SERPINA7, RYK, TDRD9, MIR2392, FAM185A, MIR30D, DYNC1LI1, MIR4786, TARBP1, IFT70B, ARAF, INTS6L, CSAG1, STK25,
NEK11, RHOA, OR52H1, PRG4, ARPP19, CNOT11, MIR3154, ANGPTL1, PPP2R5C, TMEM131, PDS5A, GALNT9, MCCC2, IER5, MIR193B, KRTAP10-9, MIR5196, RAB10, MAFK, FAM241B, PEMT, POLK, TCEA3, TULP2, MORN3,
GUCA2B, HOXB9, RNF216, AARD, MIR20B, ZNF823, SLC35B4, DIRAS2, CDH20, SMAD6, PLN, MIR1202, ZNF584, SLC2A5, RAG2, UGP2, GNA12, KY, SYCE1L, AP5S1, MBTPS1, MSX1, MIR149, KIF4B, HELZ2,
CTNNB1, COA6, MIRLET7A1, SPTSSA, PRPF3, PDE6A, DHX36, CFAP69, STAT1, SFXN2, KCNK1, GOT1, CNOT1, CRYM, GPR141, MIR3945, 100500840, TOM1, MAP1LC3A, RAB8B, KRABD2, WNK4, TCF7L2, ATP11AUN, CSTB,
DDIT4L, MIR6807, PPFIA3, TMEM163, MAFF, AQP9, GRM7, XKR3, PPP1R9A, CHST15, NRARP, B3GAT3, MAGEC3, FURIN, MIR3135B, ATP13A5, PIK3R6, MIR1468, EPHA6, UBE2A, FLVCR1, BAAT, C11orf87, PDXDC1, SLC35B2,
PLA2G12A, ZNF543, DEPP1, SAMD1, ACTRT3, ACTRT2, MTA3, SLC16A8, INPP1, MAN2B1, DBF4, RWDD2A, RIC1, TANGO2, LIMA1, ABCC9, SCAMP1, MIR320D2, C6orf52, SLC4A2, SCNN1G, LARP6, FRA10AC1, ZNF608, KCNJ13,
TENT2, KRTAP20-2, ZIC4, PARP14, WSCD1, HCFC1R1, UCMA, ACTR1B, PPP1CC, OR6X1, CXCL14, MIR4312, GIMAP4, NACA2, GALR2, SLC13A4, DICER1, MIR7515, TMEM95, MIR4675, PACS2, PLCB2, CRAMP1, SUN1, MIR548S,
DHRS3, GSR, C1orf53, MOGAT3, FNDC10, TSPOAP1, CLDN7, ERLIN1, ASRGL1, SPINK6, MIR125B2, CLEC4F, SYT7, TSPAN11, WAPL, DUSP14, MIR583, MAN1A1, COG8, SYT15, KANSL1L, PTH, MIR3153, GALR3, TLR9,
CRYZL1, CCL26, MYBPC2, REG3G, DGKH, SYNJ1, KBTBD11, C9orf43, SYDE2, MS4A4A, MYRIP, PUM2, PZP, SPINK13, PGGT1B, RAB33B, NEK5, MTMR6, FYCO1, MIR1302-6, RNF25, OR6C68, NPPB, VPS26A, MTX3,
PTP4A3, SRXN1, A2ML1, KRT26, SAP30, CABIN1, ARHGEF37, ZNF592, CATIP, KLHL23, CIP2A, CRKL, C11orf97, EML6, RAB14, FGF7, MIR429, AMBP, OTOP1, MIR424, TFF3, HNRNPA1, CALHM1, NCAM2, RYR3,
GLRX2, GTF2F2, TEKT4, SLC5A1, TBC1D19, RIPK4, ZNF500, ITGB6, EVX1, SUN3, PIM1, E2F6, BHLHA9, DNAJC7, SPRED2, CYB5R1, ILRUN, CX3CL1, RASA2, CYYR1, WIZ, ZBTB42, MIR6500, TACR3, SFT2D2,
PACRGL, PIGU, ALKBH5, POFUT2, TBCC, PALM2AKAP2, MOBP, DFFB, ZSWIM1, DCPS, MIR3678, MECOM, ARF1, PRDX3, CLINT1, DNMBP, GRAMD2A, ZNF33A, GRK7, PLEKHH2, PRRC2C, SLC22A24, AEBP2, RHEBL1, SLC16A2,
CYLC1, MAZ, CTXN1, CSF1, PHOSPHO2-KLHL23, PTPN7, TNFAIP3, ALDH1A1, P3H4, LMO7, ACBD7, ROR1, PIP5K1B, CERS2, LMO4, TAF6L, ITIH3, SERF2, PLPPR1, MAPKAPK3, MIR6734, RBM8A, OR1G1, FARP1, IER3IP1,
SAR1A, KRT83, DET1, TOMM34, PRSS37, TNK2, RPL34, MIR572, AP5B1, SYNGR3, MIR5092, P2RY14, IMPDH2, KIAA1671, KICS2, KIF1C, PRRX2, EP400, RBM15, NCSTN, FLJ45513, CHRNA3, APOC2, RALGAPB, PXMP2,
CCDC110, STX6, MEIG1, TREML1, NKX6-3, PIKFYVE

Cells: Huh-7.5.1 (Huh-7 Cell)
Setup: Virus Exposure, 12 Days, Virus: SARS-CoV-2 (Severe acute respiratory syndrome coronavirus 2) 0.01 MOI
Phenotype: response to virus
